CRCGN015_MCF10A.TP53.M_24H:O02
Homo sapiens, Harmonizome dataset Carcinogenome Chemical Perturbation Carcinogenicity Signatures

UnTrt perturbation at 24 h in MCF10A.TP53.M (Carcinogenome)

Set type: small molecule perturbation
Association: gene-small molecule perturbation associations by differential expression of gene following small molecule perturbation
Measurement: gene expression by L1000 assay

Increased expression (18):
POLD4, RPL39L, CREB1, EAPP, SPAG4, EDEM1, WFS1, NFATC3, PPP1R13B, ACLY, DCUN1D4, SRP14, DENND2D, HDAC7, CSNK1A1, SMNDC1, EVL, KDM5D

Decreased expression (18):
CCNB1, DHRS7, CDKN1B, GRN, PARP2, ACAA1, HMG20B, FOS, KRT14, ENOPH1, COTL1, TWF2, ZFYVE16, STXBP2, GGT5, ERBB2, RABGGTA, ATP13A2
